# AZD-8055_NCI-H596

Organism: Homo sapiens
Source: Harmonizome dataset Tahoe Therapeutics Tahoe 100M Perturbation Atlas
Set type: drug perturbation
Association: gene-drug perturbation associations by differential expression of gene following drug perturbation
Measurement: gene expression by RNA-seq

AZD-8055 perturbation in NCI-H596 cell line (Tahoe Therapeutics)

Increased expression (79):
- EGFR (epidermal growth factor receptor)
- FN1 (fibronectin 1)
- RPS6 (ribosomal protein S6)
- CD55 (CD55 molecule (Cromer blood group))
- MEF2A (myocyte enhancer factor 2A)
- RNF213 (ring finger protein 213)
- ACTG1 (actin gamma 1)
- HERC4 (HECT and RLD domain containing E3 ubiquitin protein ligase 4)
- ANKRD12 (ankyrin repeat domain 12)
- LPP (LIM domain containing preferred translocation partner in lipoma)
- JMJD1C (jumonji domain containing 1C)
- MYO10 (myosin X)
- PTPRK (protein tyrosine phosphatase receptor type K)
- ATXN1 (ataxin 1)
- SERPINE2 (serpin family E member 2)
- BIRC6 (baculoviral IAP repeat containing 6)
- ASPH (aspartate beta-hydroxylase)
- SFTPA2 (surfactant protein A2)
- HSPA5 (heat shock protein family A (Hsp70) member 5)
- MDGA2 (MAM domain containing glycosylphosphatidylinositol anchor 2)
- GPC6 (glypican 6)
- AGAP1 (ArfGAP with GTPase domain, ankyrin repeat and PH domain 1)
- MKLN1 (muskelin 1)
- MAGI2 (membrane associated guanylate kinase, WW and PDZ domain containing 2)
- TTC28 (tetratricopeptide repeat domain 28)
- MMP1 (matrix metallopeptidase 1)
- GRB10 (growth factor receptor bound protein 10)
- RPS3 (ribosomal protein S3)
- PTMA (prothymosin alpha)
- ABL2 (ABL proto-oncogene 2, non-receptor tyrosine kinase)
- NF1 (neurofibromin 1)
- GULP1 (GULP PTB domain containing engulfment adaptor 1)
- HSP90AA1 (heat shock protein 90 alpha family class A member 1)
- SPAG9 (sperm associated antigen 9)
- AKAP12 (A-kinase anchoring protein 12)
- ZBTB20 (zinc finger and BTB domain containing 20)
- PTPRM (protein tyrosine phosphatase receptor type M)
- MACF1 (microtubule actin crosslinking factor 1)
- DCBLD2 (discoidin, CUB and LCCL domain containing 2)
- PDLIM5 (PDZ and LIM domain 5)
- MGAT5 (alpha-1,6-mannosylglycoprotein 6-beta-N-acetylglucosaminyltransferase)
- CD44 (CD44 molecule (IN blood group))
- TAF1D (TATA-box binding protein associated factor, RNA polymerase I subunit D)
- ERC2 (ELKS/RAB6-interacting/CAST family member 2)
- GDA (guanine deaminase)
- ANKRD10 (ankyrin repeat domain 10)
- FTH1 (ferritin heavy chain 1)
- IGF2BP2 (insulin like growth factor 2 mRNA binding protein 2)
- MYOF (myoferlin)
- PRKCA (protein kinase C alpha)
- IMMP2L (inner mitochondrial membrane peptidase subunit 2)
- KMT2C (lysine methyltransferase 2C)
- HSP90B1 (heat shock protein 90 beta family member 1)
- ANKHD1 (ankyrin repeat and KH domain containing 1)
- VIM (vimentin)
- ANXA2 (annexin A2)
- PGK1 (phosphoglycerate kinase 1)
- ASH1L (ASH1 like histone lysine methyltransferase)
- PDE4D (phosphodiesterase 4D)
- BPTF (bromodomain PHD finger transcription factor)
- YWHAZ (tyrosine 3-monooxygenase/tryptophan 5-monooxygenase activation protein zeta)
- B2M (beta-2-microglobulin)
- ERO1A (endoplasmic reticulum oxidoreductase 1 alpha)
- RPL37A (ribosomal protein L37a)
- NCOA3 (nuclear receptor coactivator 3)
- KDM4C (lysine demethylase 4C)
- SAMD4A (sterile alpha motif domain containing 4A)
- PTK2 (protein tyrosine kinase 2)
- S100A10 (S100 calcium binding protein A10)
- CLTC (clathrin heavy chain)
- PRRC2C (proline rich coiled-coil 2C)
- ITGB1 (integrin subunit beta 1)
- NIPBL (NIPBL cohesin loading factor)
- RBM39 (RNA binding motif protein 39)
- LDHA (lactate dehydrogenase A)
- FTL (ferritin light chain)
- SEMA3A (semaphorin 3A)
- RPL19 (ribosomal protein L19)
- INHBA (inhibin subunit beta A)

Decreased expression (84):
- TRIO (trio Rho guanine nucleotide exchange factor)
- IGFBP3 (insulin like growth factor binding protein 3)
- MT2A (metallothionein 2A)
- GAPDH (glyceraldehyde-3-phosphate dehydrogenase)
- EFNA5 (ephrin A5)
- EXT1 (exostosin glycosyltransferase 1)
- TMSB10 (thymosin beta 10)
- COL5A1 (collagen type V alpha 1 chain)
- CXCL8 (C-X-C motif chemokine ligand 8)
- PLOD2 (procollagen-lysine,2-oxoglutarate 5-dioxygenase 2)
- CDH13 (cadherin 13)
- STC1 (stanniocalcin 1)
- ELL2 (elongation factor for RNA polymerase II 2)
- PDE10A (phosphodiesterase 10A)
- NAV2 (neuron navigator 2)
- MCL1 (MCL1 apoptosis regulator, BCL2 family member)
- WSB1 (WD repeat and SOCS box containing 1)
- RAB2A (RAB2A, member RAS oncogene family)
- KCNMA1 (potassium calcium-activated channel subfamily M alpha 1)
- TPT1 (tumor protein, translationally-controlled 1)
- RUNX1 (RUNX family transcription factor 1)
- RPL23 (ribosomal protein L23)
- NALF1 (NALCN channel auxiliary factor 1)
- RPS25 (ribosomal protein S25)
- ERGIC1 (endoplasmic reticulum-golgi intermediate compartment 1)
- SIPA1L3 (signal induced proliferation associated 1 like 3)
- DIAPH2 (diaphanous related formin 2)
- RPS12 (ribosomal protein S12)
- RPLP2 (ribosomal protein lateral stalk subunit P2)
- RPL34 (ribosomal protein L34)
- HMGA2 (high mobility group AT-hook 2)
- N4BP2L2 (NEDD4 binding protein 2 like 2)
- GOLGA4 (golgin A4)
- HNRNPA2B1 (heterogeneous nuclear ribonucleoprotein A2/B1)
- NDRG1 (N-myc downstream regulated 1)
- SPTBN1 (spectrin beta, non-erythrocytic 1)
- PICALM (phosphatidylinositol binding clathrin assembly protein)
- FNDC3B (fibronectin type III domain containing 3B)
- LAMB3 (laminin subunit beta 3)
- CTNNA1 (catenin alpha 1)
- RPLP1 (ribosomal protein lateral stalk subunit P1)
- F3 (coagulation factor III, tissue factor)
- VCL (vinculin)
- GBE1 (1,4-alpha-glucan branching enzyme 1)
- SERPINE1 (serpin family E member 1)
- RPS8 (ribosomal protein S8)
- NAP1L1 (nucleosome assembly protein 1 like 1)
- ITGA2 (integrin subunit alpha 2)
- VMP1 (vacuole membrane protein 1)
- RPS19 (ribosomal protein S19)
- ASAP1 (ArfGAP with SH3 domain, ankyrin repeat and PH domain 1)
- IGF2 (insulin like growth factor 2)
- ESYT2 (extended synaptotagmin 2)
- MYO1E (myosin IE)
- PARD3 (par-3 family cell polarity regulator)
- FNIP1 (folliculin interacting protein 1)
- RBPJ (recombination signal binding protein for immunoglobulin kappa J region)
- COL5A2 (collagen type V alpha 2 chain)
- SMYD3 (SET and MYND domain containing 3)
- ENO1 (enolase 1)
- DST (dystonin)
- PSD3 (pleckstrin and Sec7 domain containing 3)
- HSP90AB1 (heat shock protein 90 alpha family class B member 1)
- ALCAM (activated leukocyte cell adhesion molecule)
- RABGEF1 (RAB guanine nucleotide exchange factor 1)
- CANX (calnexin)
- SMAD3 (SMAD family member 3)
- DSCAM (DS cell adhesion molecule)
- MAP4K4 (mitogen-activated protein kinase kinase kinase kinase 4)
- SPOCK1 (SPARC (osteonectin), cwcv and kazal like domains proteoglycan 1)
- PKM (pyruvate kinase M1/2)
- RPL12 (ribosomal protein L12)
- HNRNPC (heterogeneous nuclear ribonucleoprotein C)
- COL1A1 (collagen type I alpha 1 chain)
- GLIS3 (GLIS family zinc finger 3)
- TBC1D22A (TBC1 domain family member 22A)
- ZSWIM6 (zinc finger SWIM-type containing 6)
- MYH9 (myosin heavy chain 9)
- DLG1 (discs large MAGUK scaffold protein 1)
- PITPNC1 (phosphatidylinositol transfer protein cytoplasmic 1)
- FLNB (filamin B)
- RACK1 (receptor for activated C kinase 1)
- JAK1 (Janus kinase 1)
- PABPC1 (poly(A) binding protein cytoplasmic 1)
